Organism: Homo sapiens
Source: Harmonizome dataset LINCS L1000 CMAP CRISPR Knockout Consensus Signatures
Set type: gene perturbation
Association: gene-gene associations by differential expression of gene A following perturbation of gene B
Measurement: gene expression by L1000 assay

Increased expression (250):
HBB, MAP7, LCN2, CEP15, SPON1, GCA, HTRA1, TXNDC9, SLC27A2, EVI2A, ARG1, RGS10, CXCL12, AOC1, DEFB1, STEAP1, SCGB2A1, BPHL, GSTO1, SLC44A4, RPA3, SNCA, CYBA, FGFR3, PECR,
POLE2, GATM, ASRGL1, EMX2, GUCY1B1, TSPAN1, IFIT1, FAM171A1, SNHG32, BAMBI, UGCG, LAMP5, GINS2, CRYL1, ARL3, KLK6, DCK, RNASE6, CETN2, RLIG1, CLDN10, SKIC8, IFITM1, TCN1, FXYD2,
FCER1A, SPINT2, PTPRN2, RNASE1, CSTA, LSM2, MLF1, EAF2, GRAMD1C, TCEAL1, IDH2, NME4, DEGS1, ECI2, WFDC2, ADIRF, NME5, LXN, ICA1, DNAJC12, SIRT5, TFF1, SRGN, SELL, GJB1,
QPCT, ZFAND1, TXN, CD200, PLGRKT, CLDN3, LPAR1, CMC2, DDX11, ABHD10, BBOX1, AMACR, NQO2, RPL26L1, UCHL1, PPM1H, CRYM, ENPP4, PCSK1N, CDK1, TRAPPC2L, SH3YL1, GUCY1A1, PIR, SHTN1,
ESRP1, COX7A2L, SNRPG, TNNT1, OXA1L, CPA3, SCD, PRKACB, RDH11, CDKN1B, PPP2R3C, SLC3A1, GLUD1, ATP6V1D, GNG7, LACTB2, CAPZA2, FAR2, H2AC25, BTK, CEL, AMD1, ESR1, SLC17A3, TMEM38B,
ACSM3, CD69, CEMIP, PSME1, S100A9, IFITM2, ELOVL6, SLC39A8, ACP5, VCAM1, NIT2, IRX5, MAL, THAP10, EEF1E1, RWDD1, RIDA, OCRL, PFDN5, BCL11A, PRPF4, NDUFB1, MMP8, TACSTD2, SLCO4C1,
EAPP, PPA2, CCNB1IP1, HOXC6, GBA3, OGDHL, ARPC3, NSL1, RPL36, SKP1, CXCL14, IFT27, YPEL5, CEACAM8, HSD17B8, TNFSF13B, ZCCHC10, HSBP1, CENPU, PDCD4, OLFM1, CYP4F3, MAP2K6, LSM6, CAMLG,
ADD3, ADH5, PLEKHF2, RELN, EPCAM, MSMO1, WASHC3, CGRRF1, MUC16, THBS1, AKAP7, NEBL, COMMD8, CALML3, HSDL2, COX7B, ATP5MC2, S100A14, DNASE1L3, COG7, NUSAP1, CA12, KCNJ15, DACH1, GTF2H5,
LAGE3, BCL2A1, CD48, ZNHIT3, ARID4A, ADRA2A, MFAP3L, TIMM9, CLC, RAPGEF5, MAD2L1, SORD, ID4, NPY, HADHA, KLK7, COPS4, LSM5, APOBEC3G, RMI1, HBD, CCNG1, GPR137B, MCUR1, ATP2C2,
UPB1, CDC42, KCNE4, LRP2, GRM3, ITGB3BP, PPBP, NFU1, PAIP2B, HIGD1A, CYP4A11, SDHAF3, SDC1, SMS, PAH, GLO1, FKBP3, PRIM1, UROS, CPVL, METTL9, C1orf54, RPS25, PBLD, RNF144A

Decreased expression (249):
MAGEA3, DNAJA3, MAGEA12, CDC20, NEAT1, FABP4, XIC, CAV1, PMP22, TNS3, SFRP1, AMIGO2, CEBPB, MGP, IKBKE, DHRS2, FADS3, JMJD6, FNDC3B, TNNC1, SYNM, C3, SPRED2, CXCL13, BTG2,
MAGEA4, RBMS1, POU2AF1, FN1, LAMB3, POSTN, BMP2, H2BC12, CD163, SLC39A14, RFTN1, IRS2, SLC38A1, TAGLN, HMOX1, ACADVL, MYC, STIP1, ZBTB35, AP3D1, BMP4, DUSP5, PEG10, TPM2, CCDC86,
RBPMS, C1S, CD55, CFD, KRT7, TENT4A, PTPRE, SDC4, CTSA, FOXO1, HSPA1A, ENTPD4, GNA11, ITGA6, PKD1P1, NPIPA1, EMP1, MVP, SLIT2, CDK5RAP3, VAMP1, HACD1, OSBPL10, GBP2, IGF2R,
HGS, ACTG2, PPFIA1, CHAC1, AGAP1, FHL2, MAGEA1, CTSE, NXF1, LCP1, SNX7, IL32, APOB, PNN, EXOC7, SERPINB5, KRT17, ZNF91, CKM, RABEP2, CHST2, PLXND1, FGFR1, ADH1B, ACTN4,
GRK5, RGS13, TCF7L2, CCNL2, KTN1, MYH11, KCTD5, YTHDF1, LPP, DEPP1, AKAP12, RGS16, SLC16A1, SFTPB, ID3, BCHE, ARNT2, AKAP1, BCL6, RRAGA, TENT5A, NID1, CDIPT, RAB11FIP1, KRT18,
MAN2A1, ZBTB16, SNRNP70, CUL1, PACSIN2, SSX1, LHFPL2, TIMP1, NUDT9, ITPR3, CCNA2, MIR22HG, SULT1A1, EIF3B, SLC7A5, COL15A1, AIM2, TRIO, ARL14, LIMCH1, NRCAM, CD70, TNFRSF21, MSX1, MTUS1,
PLXNB2, LHFPL6, ABCC3, WASHC5, MLXIP, MARCHF6, EGR1, AHCYL1, RIN2, PLOD3, HNRNPM, MSL1, FRY, MYL2, ACTA1, PMM2, SEPTIN9, LRP12, IRAK1, NPC1, TTN, RRAD, PILRB, SUSD6, DGKD,
NKTR, ASPH, POLR3E, UBE2I, SENP6, SLC35D1, HELZ, BRD4, ZEB1, PDE8B, FNBP4, AMDHD2, OLFML2A, RELB, PAM, YBX3, WDR7, MAGEA11, MAP3K7CL, ZNF512B, CLU, COPB2, JAG1, TNFSF4, ZBTB17,
GABRE, BCAP31, EPHA2, ITGA3, MAPKAPK2, TPTE, A2M, DNAJB2, RND3, TNFRSF10B, BSG, STC2, UXT, CTSB, MFAP5, WDR1, ASAP1, FILIP1L, CAV2, SERPING1, KANK2, RUNX1T1, ANO1, KLHL41, ARHGEF18,
STK25, UCKL1, GEM, TNIP2, STX16, PPP2CB, LPIN1, LYST, DROSHA, RRP12, PIGG, SEMA3C, IGHMBP2, PI4KA, MAN2C1, ZNF395, ADIPOQ, SEC14L1, SIRT7, PCSK5, LRPAP1, SETD5, MBD2, S100A2

Gene set: MS4A2
membrane-spanning 4-domains, subfamily A, member 2. The allergic response involves the binding of allergen to receptor-bound IgE followed by cell activation and the release of mediators responsible for the manifestations of allergy. The IgE-receptor, a tetramer composed of an alpha, beta, and 2 disulfide-linked gamma chains, is found on the surface of mast cells and basophils. This gene encodes the beta subunit of the high affinity IgE receptor which is a member of the membrane-spanning 4A gene family. Members of this nascent protein family are characterized by common structural features and similar intron/exon splice boundaries and display unique expression patterns among hematopoietic cells and nonlymphoid tissues. This family member is localized to 11q12, among a cluster of membrane-spanning 4A gene family members. Alternative splicing results in multiple transcript variants encoding distinct proteins. Additional transcript variants have been described but require experimental validation. [provided by RefSeq, Mar 2012] (NCBI Entrez Gene Database, 2206)
Link: https://ncbi.nlm.nih.gov/gene/2206
